Organism: Homo sapiens
Source: Harmonizome dataset Carcinogenome Chemical Perturbation Carcinogenicity Signatures
Set type: small molecule perturbation
Association: gene-small molecule perturbation associations by differential expression of gene following small molecule perturbation
Measurement: gene expression by L1000 assay

Increased expression (68):
- DDIT4 (DNA damage inducible transcript 4)
- HSPA1A (heat shock protein family A (Hsp70) member 1A)
- BAG3 (BAG cochaperone 3)
- DNAJB1 (DnaJ heat shock protein family (Hsp40) member B1)
- DNAJB2 (DnaJ heat shock protein family (Hsp40) member B2)
- HSPA1B (heat shock protein family A (Hsp70) member 1B)
- TIAM1 (TIAM Rac1 associated GEF 1)
- TBC1D10C (TBC1 domain family member 10C)
- AARS1 (alanyl-tRNA synthetase 1)
- INPP4B (inositol polyphosphate-4-phosphatase type II B)
- CXCL2 (C-X-C motif chemokine ligand 2)
- SLC35B1 (solute carrier family 35 member B1)
- STIMATE (STIM activating enhancer)
- MTHFD2 (methylenetetrahydrofolate dehydrogenase (NADP+ dependent) 2, methenyltetrahydrofolate cyclohydrolase)
- MLLT11 (MLLT11 transcription factor 7 cofactor)
- HYOU1 (hypoxia up-regulated 1)
- ABCC5 (ATP binding cassette subfamily C member 5)
- TRIB3 (tribbles pseudokinase 3)
- UBQLN2 (ubiquilin 2)
- FRS2 (fibroblast growth factor receptor substrate 2)
- CASP2 (caspase 2)
- ZBTB18 (zinc finger and BTB domain containing 18)
- ADGRE5 (adhesion G protein-coupled receptor E5)
- SMARCD2 (SWI/SNF related BAF chromatin remodeling complex subunit D2)
- GFPT1 (glutamine--fructose-6-phosphate transaminase 1)
- DYRK3 (dual specificity tyrosine phosphorylation regulated kinase 3)
- HERC6 (HECT and RLD domain containing E3 ubiquitin protein ligase family member 6)
- JMJD6 (jumonji domain containing 6, arginine demethylase and lysine hydroxylase)
- SERPINH1 (serpin family H member 1)
- GOLT1B (golgi transport 1B)
- IKBKE (inhibitor of nuclear factor kappa B kinase subunit epsilon)
- ABHD4 (abhydrolase domain containing 4, N-acyl phospholipase B)
- HSPB1 (heat shock protein family B (small) member 1)
- ASNS (asparagine synthetase (glutamine-hydrolyzing))
- CYCS (cytochrome c, somatic)
- MED17 (mediator complex subunit 17)
- HSPH1 (heat shock protein family H (Hsp110) member 1)
- STT3A (STT3 oligosaccharyltransferase complex catalytic subunit A)
- TP53 (tumor protein p53)
- P4HA2 (prolyl 4-hydroxylase subunit alpha 2)
- BTK (Bruton tyrosine kinase)
- MAP7 (microtubule associated protein 7)
- RBM15B (RNA binding motif protein 15B)
- MYC (MYC proto-oncogene, bHLH transcription factor)
- NT5C2 (5'-nucleotidase, cytosolic II)
- MCUR1 (mitochondrial calcium uniporter regulator 1)
- EIF4EBP1 (eukaryotic translation initiation factor 4E binding protein 1)
- CEP57 (centrosomal protein 57)
- NUDT9 (nudix hydrolase 9)
- ACBD3 (acyl-CoA binding domain containing 3)
- RPP30 (ribonuclease P/MRP subunit p30)
- PACSIN3 (protein kinase C and casein kinase substrate in neurons 3)
- YARS1 (tyrosyl-tRNA synthetase 1)
- SAA2 (serum amyloid A2)
- TM9SF3 (transmembrane 9 superfamily member 3)
- TARS1 (threonyl-tRNA synthetase 1)
- XPOT (exportin for tRNA)
- MANF (mesencephalic astrocyte derived neurotrophic factor)
- NUCB2 (nucleobindin 2)
- LOC128125814 (uncharacterized LOC128125814)
- PPM1H (protein phosphatase, Mg2+/Mn2+ dependent 1H)
- POLR2K (RNA polymerase II, I and III subunit K)
- LPAR2 (lysophosphatidic acid receptor 2)
- TATDN2 (TatD DNase domain containing 2)
- STXBP2 (syntaxin binding protein 2)
- SEC16A (SEC16 homolog A, endoplasmic reticulum export factor)
- COPG1 (coat protein complex I subunit gamma 1)
- GARS1 (glycyl-tRNA synthetase 1)

Decreased expression (60):
IARS2, VAT1, LDHD, PCNA, CASP3, EIF5, CCDC86, PKIG, GRWD1, DNM1L, CCNB2, HSD17B11, CNDP2, TLR4, RAI14, CDC25B, NT5DC2, IDH1, MAPK13, SLC25A1, ITFG1, THSD7A, HADH, BPHL, GNAS,
PSMA4, FAM234B, MAP3K11, OXA1L, SLC35F2, GET1, AZGP1, LSM6, TBC1D31, CSK, PEX11A, TNK1, AUH, CBR4, SEMA3G, TIMM9, TRAPPC13, ZNF280D, PRPSAP2, CHP2, GIPC2, RAPGEF4, PARP16, ACLY, C2CD2,
ST6GALNAC2, ERCC5, ELAC2, PLEKHJ1, TAGLN3, ARHGEF3, PCCA, SLC35E2B, CLCA1, NUP205

Set: CRCGN014_HEPG2_3H:K06
geldanamycin 5.0 um perturbation at 3 h in HEPG2 (Carcinogenome)
